Gene list: CPC006 VCAP 24H-BRD-K12184916-0.63
Species: Homo sapiens
Database: Enrichr library LINCS L1000 Chem Pert
Set type: genes differentially expressed after treatment with a drug or compound
Resource: https://clue.io/

Up-regulated or higher (37):
- CRADD (CARD and death domain containing adaptor protein)
- DNAJB12 (DnaJ heat shock protein family (Hsp40) member B12)
- RBPMS (RNA binding protein, mRNA processing factor)
- PRG4 (proteoglycan 4)
- HIP1R (huntingtin interacting protein 1 related)
- CCNA2 (cyclin A2)
- RPAIN (RPA interacting protein)
- ADCY9 (adenylate cyclase 9)
- ALOX5AP (arachidonate 5-lipoxygenase activating protein)
- AASS (aminoadipate-semialdehyde synthase)
- CSNK1A1 (casein kinase 1 alpha 1)
- BMP7 (bone morphogenetic protein 7)
- ESR1 (estrogen receptor 1)
- PWP1 (PWP1 homolog, endonuclein)
- ATP2B1 (ATPase plasma membrane Ca2+ transporting 1)
- LMO4 (LIM domain only 4)
- COPZ1 (coat protein complex I subunit zeta 1)
- HFE (homeostatic iron regulator)
- TBC1D1 (TBC1 domain family member 1)
- CHRD (chordin)
- PSMA7 (proteasome 20S subunit alpha 7)
- CRAT (carnitine O-acetyltransferase)
- TRAPPC10 (trafficking protein particle complex subunit 10)
- AKAP13 (A-kinase anchoring protein 13)
- JPT2 (Jupiter microtubule associated homolog 2)
- ARHGEF17 (Rho guanine nucleotide exchange factor 17)
- MBD3 (methyl-CpG binding domain protein 3)
- ACSF2 (acyl-CoA synthetase family member 2)
- GPHN (gephyrin)
- TCEA2 (transcription elongation factor A2)
- CFAP68 (cilia and flagella associated protein 68)
- NPRL3 (NPR3 like, GATOR1 complex subunit)
- CASP6 (caspase 6)
- NRP1 (neuropilin 1)
- NR4A3 (nuclear receptor subfamily 4 group A member 3)
- UBR5 (ubiquitin protein ligase E3 component n-recognin 5)
- PTPRF (protein tyrosine phosphatase receptor type F)

Down-regulated or lower (79):
- ABHD11 (abhydrolase domain containing 11)
- ABHD14A (abhydrolase domain containing 14A)
- ADCY1 (adenylate cyclase 1)
- ADGRE3 (adhesion G protein-coupled receptor E3)
- ADRB2 (adrenoceptor beta 2)
- AMD1 (adenosylmethionine decarboxylase 1)
- AMH (anti-Mullerian hormone)
- AMZ2 (archaelysin family metallopeptidase 2)
- ANKRD36BP2 (ankyrin repeat domain 36B pseudogene 2)
- ANXA11 (annexin A11)
- ARAP3 (ArfGAP with RhoGAP domain, ankyrin repeat and PH domain 3)
- ARL1 (ARF like GTPase 1)
- ASB1 (ankyrin repeat and SOCS box containing 1)
- ATP6AP2 (ATPase H+ transporting accessory protein 2)
- ATP8B4 (ATPase phospholipid transporting 8B4 (putative))
- ATRN (attractin)
- BAD (BCL2 associated agonist of cell death)
- BATF (basic leucine zipper ATF-like transcription factor)
- C10orf95 (chromosome 10 open reading frame 95)
- C2CD2 (C2 calcium dependent domain containing 2)
- CACYBP (calcyclin binding protein)
- CADM3 (cell adhesion molecule 3)
- CCND2 (cyclin D2)
- CD86 (CD86 molecule)
- CDK2 (cyclin dependent kinase 2)
- CDKL5 (cyclin dependent kinase like 5)
- CDV3 (CDV3 homolog)
- CHIC2 (cysteine rich hydrophobic domain 2)
- CHMP6 (charged multivesicular body protein 6)
- CIAO3 (cytosolic iron-sulfur assembly component 3)
- CLDN9 (claudin 9)
- CNOT4 (CCR4-NOT transcription complex subunit 4)
- COASY (Coenzyme A synthase)
- CREBL2 (cAMP responsive element binding protein like 2)
- DAXX (death domain associated protein)
- DBN1 (drebrin 1)
- DDOST (dolichyl-diphosphooligosaccharide--protein glycosyltransferase non-catalytic subunit)
- DLEC1 (DLEC1 cilia and flagella associated protein)
- DNAJC9 (DnaJ heat shock protein family (Hsp40) member C9)
- DSG2 (desmoglein 2)
- DUSP3 (dual specificity phosphatase 3)
- DYNC2LI1 (dynein cytoplasmic 2 light intermediate chain 1)
- EED (embryonic ectoderm development)
- ERVMER34-1 (endogenous retrovirus group MER34 member 1, envelope)
- FLJ11292
- FOLH1 (folate hydrolase 1)
- GABRG2 (gamma-aminobutyric acid type A receptor subunit gamma2)
- GFI1B (growth factor independent 1B transcriptional repressor)
- GK (glycerol kinase)
- GPX7 (glutathione peroxidase 7)
- GUCA2B (guanylate cyclase activator 2B)
- GUCY1A2 (guanylate cyclase 1 soluble subunit alpha 2)
- H2AC8 (H2A clustered histone 8)
- IGFBP1 (insulin like growth factor binding protein 1)
- IL1B (interleukin 1 beta)
- JMJD6 (jumonji domain containing 6, arginine demethylase and lysine hydroxylase)
- KIFBP (kinesin family binding protein)
- LAGE3 (L antigen family member 3)
- LDAH (lipid droplet associated hydrolase)
- MYL9 (myosin light chain 9)
- NOP14-AS1 (NOP14 antisense RNA 1)
- OXCT1 (3-oxoacid CoA-transferase 1)
- PIP4K2B (phosphatidylinositol-5-phosphate 4-kinase type 2 beta)
- PRKACA (protein kinase cAMP-activated catalytic subunit alpha)
- PSME2 (proteasome activator subunit 2)
- PTK2 (protein tyrosine kinase 2)
- RBM15B (RNA binding motif protein 15B)
- SACK1E (scaffolding CK1 anchoring protein E)
- SATB1 (SATB homeobox 1)
- SMC4 (structural maintenance of chromosomes 4)
- SNCA (synuclein alpha)
- STAT5B (signal transducer and activator of transcription 5B)
- TARBP1 (tRNA guanosine 2 -O-methyltransferase TARBP1)
- TGFBR2 (transforming growth factor beta receptor 2)
- TIMM17B (translocase of inner mitochondrial membrane 17B)
- TMEM258 (transmembrane protein 258)
- TPM1 (tropomyosin 1)
- TRAM2 (translocation associated membrane protein 2)
- ZMYM2 (zinc finger MYM-type containing 2)
